# BRD-A15914070_-666_A375_6.0_h_10.0_um

Organism: Homo sapiens
Source: Harmonizome dataset LINCS L1000 CMAP Signatures of Differentially Expressed Genes for Small Molecules
Set type: small molecule perturbation
Association: gene-small molecule associations by differential expression of gene following small molecule perturbation
Measurement: gene expression by L1000 assay

Increased expression (47):
1060P11.3, ABHD4, ADM, ANKMY2, BAG3, BLVRB, C1QB, CA2, CD163, CD52, CDH5, CEBPB, CFB, CHI3L1, COL1A1, CRABP2, CTSL, DNAJB4, DOK5, FTH1, GCLM, GLRX, HMOX1, HSPA6, KCNJ2,
LAMP2, LY96, MAFB, ME1, MME, MMP1, NCOA3, NQO1, PAPSS2, PIR, RAP2B, S100A9, SERPINH1, SLC7A11, SLC7A8, SQSTM1, SULF1, TFPI, TNNT1, TXNRD1, UCHL1, UFD1

Decreased expression (47):
- ACP6 (acid phosphatase 6, lysophosphatidic)
- ADGRE5 (adhesion G protein-coupled receptor E5)
- ALDH1A3 (aldehyde dehydrogenase 1 family member A3)
- APOD (apolipoprotein D)
- AQP3 (aquaporin 3 (Gill blood group))
- BST2 (bone marrow stromal cell antigen 2)
- CALD1 (caldesmon 1)
- CCND1 (cyclin D1)
- CD24 (CD24 molecule)
- CD59 (CD59 molecule (CD59 blood group))
- CEMIP2 (cell migration inducing hyaluronidase 2)
- COL9A3 (collagen type IX alpha 3 chain)
- CXCL14 (C-X-C motif chemokine ligand 14)
- DDIT4 (DNA damage inducible transcript 4)
- EDNRA (endothelin receptor type A)
- EPHA3 (EPH receptor A3)
- FLRT3 (fibronectin leucine rich transmembrane protein 3)
- G0S2 (G0/G1 switch 2)
- GPRC5A (G protein-coupled receptor class C group 5 member A)
- IER3 (immediate early response 3)
- IGFBP3 (insulin like growth factor binding protein 3)
- ITGA6 (integrin subunit alpha 6)
- LAMB1 (laminin subunit beta 1)
- LAMC2 (laminin subunit gamma 2)
- LGALS3BP (galectin 3 binding protein)
- LUM (lumican)
- MARCKS (myristoylated alanine rich protein kinase C substrate)
- NFIB (nuclear factor I B)
- PALLD (palladin, cytoskeletal associated protein)
- PLAT (plasminogen activator, tissue type)
- PMEPA1 (prostate transmembrane protein, androgen induced 1)
- PPA1 (inorganic pyrophosphatase 1)
- PPARG (peroxisome proliferator activated receptor gamma)
- PRKCD (protein kinase C delta)
- PSIP1 (PC4 and SRSF1 interacting protein 1)
- PTGDS (prostaglandin D2 synthase)
- QDPR (quinoid dihydropteridine reductase)
- RPS6KA1 (ribosomal protein S6 kinase A1)
- RRP1B (ribosomal RNA processing 1B)
- RRS1 (regulator of ribosome synthesis 1)
- S100A2 (S100 calcium binding protein A2)
- S100A6 (S100 calcium binding protein A6)
- SERBP1 (SERPINE1 mRNA binding protein 1)
- STX1A (syntaxin 1A)
- TNC (tenascin C)
- TUBB2B (tubulin beta 2B class IIb)
- WSB2 (WD repeat and SOCS box containing 2)
